# INSULIN

Organism: Mus musculus
Source: PTMsigDB
Category: sites that change under a treatment, curated by PhosphoSitePlus

Proteins with sites that go up (18):
- Akt1 (Akt serine/threonine kinase 1): T308 up; PMID 16962653, 11463863, 18347057, 15576463, 15143153, 12890675 and 40 more
- Atf2 (activating transcription factor 2): T53 up; PMID 16601071, 12110590
- Camk2d (calcium/calmodulin-dependent protein kinase II, delta): T287 up; PMID 20215576, 23684622
- Camk2g (calcium/calmodulin-dependent protein kinase II gamma): T287 up; PMID 20215576, 23684622
- Crtc2 (CREB regulated transcription coactivator 2): S171 up; PMID 17805301, 16148943
- Eif4ebp1 (eukaryotic translation initiation factor 4E binding protein 1): T69 up; PMID 11513750, 10942774, 23684622, 26060331
- Foxo1 (forkhead box O1): T24 up; PMID 11570877, 16962653, 10347145, 10698940, 17967879, 21723501
- Foxo3 (forkhead box O3): T32 up; PMID 16962653, 17141160, 21723501, 20332342
- Insr (insulin receptor): Y989 up; PMID 15632081, 15699041
- Mapk8 (mitogen-activated protein kinase 8): T183 up; Y185 up; PMID 12417588, 17003331, 11046144, 21540183
- Mtor (mechanistic target of rapamycin kinase): S1261 up; PMID 19487463, 23684622
- Pdpk1 (3-phosphoinositide dependent protein kinase 1): S244 up; PMID 12923190, 16751192, 19047061, 11570885, 19920149
- Ptpn11 (protein tyrosine phosphatase, non-receptor type 11): Y584 up; PMID 18268350, 16873679
- Rps6kb1 (ribosomal protein S6 kinase B1): T252 up; T412 up; PMID 18347057, 17141160, 16959574, 15799971, 16962653, 16354680 and 21 more
- Sh2b2 (SH2B adaptor protein 2): Y618 up; PMID 10196204, 18268350, 16873679
- Shc1 (src homology 2 domain-containing transforming protein C1): Y423 up; PMID 18268350, 16873679
- Sik2 (salt inducible kinase 2): S358 up; PMID 17805301, 23684622
- Stxbp3 (syntaxin binding protein 3): Y521 up; PMID 16873679, 17916632, 21548926

Proteins with sites that go down (3):
- Cebpa (CCAAT/enhancer binding protein alpha): S193 down; PMID 15684384, 26487680
- Gys1 (glycogen synthase 1, muscle): S645 down; S653 down; S657 down; PMID 16118249, 17257813, 23684622
- Sik3 (SIK family kinase 3): S616 down; PMID 23684622, 26060331
